Gene list: GAS2L3
Species: Homo sapiens
Database: Harmonizome dataset LINCS L1000 CMAP CRISPR Knockout Consensus Signatures
Description: growth arrest-specific 2 like 3.  (NCBI Entrez Gene Database, 283431)
Link: https://ncbi.nlm.nih.gov/gene/283431
Set type: gene perturbation
Association: gene-gene associations by differential expression of gene A following perturbation of gene B
Measurement: gene expression by L1000 assay

Increased expression (249):
LTF, CD58, VDAC1, S100A9, S100P, H1-2, SLPI, HOPX, ID3, IFI6, MMP9, PROM1, CA12, PDGFC, TPM4, BCL2A1, HILPDA, CXCL13, GJA1, BLVRB, APOBEC3G, AKAP9, TSPAN13, MXRA7, CLIC3,
LEF1, DRC9, MAGEA3, GPI, IGLL1, S100A12, HDDC2, MT2A, NCALD, TPD52L1, UGCG, SKIC8, SAT1, SNCA, LYPD3, CST7, ATF3, DUSP5, TMSB15A, PLBD1, ARPP19, CITED2, TFRC, VEGFA, BTG3,
ZMAT3, CEACAM1, HPGD, PTP4A1, KIFAP3, ISG15, TIMM9, IL1RN, MDK, RNF167, SH3BGR, MPHOSPH8, CD69, ABCA8, COG7, PRAME, HPRT1, KRT16, S100A8, GALC, RASGRP1, CD59, KAZN, AKAP12, FKBP1B,
ACOT13, GPM6B, TFDP2, FXYD3, EZR, ASNS, WIF1, PSMD8, ARID4A, ALDH5A1, IFI27, DIO2, ID1, ABCG1, PIP5K1B, PCNA, DCK, CD55, SCGB2A1, ANXA3, TRIB2, GSTM3, GPR65, PDLIM1, MRPS12,
NUTF2, ALOX5AP, SLC14A1, GSTO1, MLPH, BST2, CAMK2N1, CYTL1, MT1G, CSRP2, MOSPD1, PLCB1, BDH2, ARPP21, RPS4Y1, IDS, IFI44, DYNLL1, ITGB4, DDX10, CD320, SLC6A8, HDHD3, RELB, ARAP2,
HNRNPL, RPA2, LY75, CD19, CAPN3, CTSH, MT1X, UFM1, PCK1, CTSW, C1QA, IVNS1ABP, MUC5B, CDC20, EIF2S3, MRPL34, BLNK, RGS4, DNAJA3, MFAP3L, ADM, DEFA4, SLCO4A1, PALLD, S100A2,
KLF11, H2AC6, AHI1, CAMP, PHF11, WLS, MREG, CEACAM8, DST, S100A14, RORA, GPR137B, BIRC3, CA2, CXCL14, POLR1D, NQO1, ATXN1, IFI44L, ZNF277, JUP, MMP11, SASH3, NDUFB7, AMPD3,
PRMT1, EGR3, XAF1, GSTP1, ENPP4, AMIGO2, DCUN1D4, MAGEH1, QPRT, VGLL4, ARMCX6, MT1HL1, GRAMD2B, SLC1A1, AKAP11, ARMCX3, ETHE1, COX7A2L, TSPAN7, KRT17, ACP5, ECI2, NUPR1, IGFBP2, KLHL24,
SNRPD2, PAX6, SORT1, RHOD, MRPS16, DDA1, IL2RG, NMRK1, DNAJC15, MT1H, USP18, SAMSN1, RAI14, RRAGD, PDZD2, SMYD2, RAB9A, DKK1, CRYL1, KLK11, EMC3, CDKN1A, SLC25A14, SPRED2, GALNT12,
BPI, PDP1, CTSV, PPIC, WARS1, SFN, MSX1, HERC5, DLX5, RFK, RCAN2, TBX2, SAR1B, SPRY2, DNAJB9, RCAN1, COX7A1, SERPINA1, BANK1, EOLA1, SOWAHC, MARCHF2, CSRP3, COCH

Decreased expression (250):
SPINK1, HMGCS1, KCTD12, PRKCA, LGR5, ASCL1, S100A10, WASHC4, MMP7, BAG3, GAL, SORL1, SAMHD1, EPHB2, SC5D, NDFIP1, DACH1, COL15A1, ANKRD10, GNG11, C2CD5, SFPQ, IRS2, TGFBR2, RGS5,
RRS1, GOLPH3, DPYSL3, GAB2, DPYSL2, TOX3, SRSF1, CAVIN3, MARCKS, EML4, WNK1, PBX3, SQLE, ACTG2, TFF1, PCP4, KCNS3, REG3A, HOXC6, SPON1, RET, PDZK1IP1, RASA4, ARHGEF40, CX3CR1,
XPO7, FBXL14, APLP2, ZMIZ1, NOTCH2, SLCO3A1, H1-0, LRIG1, SOX11, KRT15, MYH11, HNRNPA3, SFRP4, SLCO1B3, ENAH, DDX21, ELK3, NOVA1, L1TD1, CHD7, ADD3, SPARC, DPYD, PLSCR4, NCOA6,
KBTBD11, DCLK1, ATG3, LSM5, SARAF, CFB, ST6GAL1, XYLT1, DEFA5, TMT1A, LGR4, IKBKE, HNRNPA2B1, BPIFA1, MXRA5, WBP11, CTSZ, TSPYL5, IGF1, FABP1, FGB, CTBP2, CFD, MED1, AGT,
MMP3, MUC4, COL14A1, GBP2, CALCA, ACAT2, ASRGL1, SNTB2, NCAM1, PRR7, PDGFRL, AHNAK, MB, ISOC1, TFPI2, BCLAF1, TMEM176B, ADGRG6, CCNB1, WFDC2, SPINK4, ADIPOR2, PCSK1, GLIPR1, SNX7,
IGFBP1, TSPYL1, PON3, MMP12, IRAK3, CD200, DHCR24, HLA-DQA1, ST6GALNAC5, RBPMS, AKT3, PPP2R5E, PLN, RBM8A, PTPN11, PEG10, RAP2A, PPP1CC, HYOU1, USP7, THBS1, PRKAR1A, PNMA1, NAV2, RFX5,
AGPAT5, FGG, OLFM4, FUT8, HIP1, GPA33, GAS1, HPN, APH1A, ZBTB18, RTN1, SEPTIN2, PRKDC, SNTB1, OLFM1, RUFY1, TNC, PKP2, RAB21, PRRC2C, WASHC5, TPP1, RTN3, COPS7A, MGAT4B,
MAFB, UQCRB, NDRG3, CEP72, PRUNE2, ZFP36L2, KAT6A, CD93, CPE, EMP1, FLT3, TENT4A, KPNB1, SERBP1, TARDBP, ARSL, APOH, PID1, FEM1B, SRD5A1, PLXNC1, ATP2A2, PHF10, TFDP1, NELL2,
MYO16, DYNC1LI2, CHGB, ZC3H4, TOB2, TRIM44, MSLN, FADS1, FOXM1, BRD2, PAEP, EIF5A, ASPH, TCF12, TAOK3, EIF6, NFE2L2, CLCA1, LOC283683, RAI2, TMBIM6, CSF1R, DIPK1A, HNMT, PURA,
DEFA6, TOB1, CCR2, SEMA6A, IRX5, PXDN, C2orf68, EIF3J, SKP2, KRT20, ARHGAP32, SSPN, TMEM176A, CEP170, JAK1, CES1, BEX1, IL6ST, PTK2, KCTD3, CCT5, PRKD3, PTBP1, PRMT2, MUC2
